Organism: Homo sapiens
Source: CM4AI KOLF21J CRISPRi Gene Perturbation Atlas, Harmonizome

Up-regulated genes (215):
ACKR2, ACTL7A, ACY3, ADAT2, ADGRF5, ADGRG7, ADH7, AJAP1, ANKK1, ANKRD46, APOC4, ARHGAP1, ARX, ASTL, AZU1, B3GNT8, BCL6B, BIRC7, BRINP3, BSX, C12orf60, C1orf185, C3orf80, C6orf136, C7orf57,
C8orf76, C9orf50, CA5A, CAPN3, CCL5, CD38, CD6, CD99, CES5A, CFAP99, CFHR5, CHML, CHRNA10, CIMIP5, CIMIP6, CLDN2, CLEC17A, CNGB1, CRX, CSF2RB, CT55, CTAGE9, CTSS, CXorf58, DAND5,
DDX10, DNAJB1, DNAJC3, DNAJC5B, DOK7, DPPA3, DRC1, DUS2, DYDC1, EFCC1, EPPIN, ERAP2, ERICH6B, ERV3-1, ERVV-1, FAM153A, FAM177B, FCN1, FREM3, GALR3, GC, GFAP, GGT5, GIPC3, GJB1,
GMNC, GOLGA6D, GOLGA8J, GOLGA8N, GPR21, GRAMD4, GRIA2, GRP, H1-3, HAUS8, HBM, HIVEP2, HPS5, HTR6, ICAM2, IFITM5, IGBP1C, IL10RA, IL1B, ITGB6, ITIH2, IZUMO4, JMJD1C, KCNA7, KRTAP8-1,
KTN1, LOC107986768, LSMEM2, LTK, MAP3K7CL, MAZ, MEOX1, MINAR2, MIP, MROH2A, MUC22, MUSK, MYH11, MYOT, NAA11, NBPF20, NDST4, NFE2, NLRP5, NOBOX, NR0B1, NR4A2, NUPR1, NUTM2B, OAZ3,
OCSTAMP, ODAPH, OLFM4, OPN1LW, OPN5, OR10G4, OR14J1, OR2AG2, OR4D1, OR51L1, OR52P1, OR5A1, OR5H6, OVOL3, PCBD1, PCDHA1, PCDHA7, PCDHB7, PCDHGA9, PCDHGB5, PDE6C, PIAS1, PITX2, PITX3, PLEK2,
PRDM16, PRDM7, PRR20G, PRR35, PTK6, PTTG2, RAB30, RAD54L2, RAD9B, RHAG, RIPPLY2, RPA4, RPL31, RPRD1B, RTL5, SAMD11, SCRT2, SERPINE1, SERPINE3, SFXN3, SH2D1B, SIDT1, SIGLEC6, SLC28A3, SLC2A7,
SLC37A2, SLC39A12, SLC5A1, SLC5A8, SLC6A1, SLC9A3, SMCO1, SNTN, SNX15, SORCS3, SPINK13, STIM1, SVIP, SYT5, TAF7L, TAL2, TAS2R1, TCERG1L, TEAD2, TECTB, TGFB2, TGM1, TMEM215, TMEM278, TNFRSF6B,
TNFSF14, TPBGL, TPK1, TPPP3, TRIM50, TUBB6, UBE2G1, UBE2L5, UCP1, WFDC8, ZNF266, ZNF277, ZNF534, ZPLD1, ZSCAN5B

Silenced gene: MAPK8IP1
